# K562 THALIDOMIDE 10UM 24H

Organism: Homo sapiens
Source: Enrichr library Sciplex Drug Perturbation Signatures 2025
Set type: genes differentially expressed after treatment with a drug or compound
Resource: https://jaspar.elixir.no/

Up-regulated or higher (499):
DYM CHTOP ANGPT1 SGMS1 LSM7 RSL1D1 RBMX ZNF16 DDI2 GMDS GP6 RNF13 SEC11A PRKCA ZFPM2 NUMA1 ZEB2 RAB8B CCSER2 ADGRB3 PPP1R12B TMOD1 GAD1 DOCK11 PRDX5
YWHAZ KDELR2 RERE UBA2 SLF1 SMIM44 KDM2A NF1 NBEAL1 LAMP2 PDHX EXOC2 HP1BP3 TTC27 DCHS2 RPL8 ATP13A3 SNRPG ANO10 BDP1 MED15 GNPDA1 PRIM1 SECISBP2L CUL4A
UBE2G2 VKORC1L1 IMMP2L TBL1X NLRP1 SCAF11 TCF7L2 TAC4 STXBP5 EGLN1 TAOK1 SPRED1 MMP12 ZCCHC7 PAN3 MARCHF3 MSH3 VIM NSRP1 PEAK1 SLC2A3 BAZ2B UBXN7 DYRK1A MICAL3
RPL37A MUC16 ABI1 CHIC2 NBPF12 ZKSCAN5 SLC38A6 STIL IER2 SNRPE MBNL1 ANKRD26 HSPA4 NUDT4 SMARCC1 NFATC3 DIP2A DENND4A HPCAL1 SLC7A11 PPM1B EGLN3 TRIP11 ARHGAP17 NBAS
SEMA4B DLAT GOLGA2 EIF2AK1 RUFY2 DHRS3 NDUFV3 FNDC3B NR3C1 CCDC138 RPS15 ADGRE5 WDFY2 STAT3 PCDHB16 OGA MAP3K5 XPO1 CNTNAP2 SEPTIN6 NAA25 TCERG1 LHFPL2 NFYA FLOT1
ATP1A4 CLASP2 ASH1L TFCP2 KATNIP FERMT3 ARFIP2 GATAD2B MOB1B H2BC15 PPIL4 EMC3 ATP11B PPP2R5C CENPP EIF4ENIF1 SENP6 UBAC1 EIF2S3 FNBP4 SCAF4 MEF2C RHCE TTC28 RYK
UPF3A PSMD8 RPL3 ATRX USP9X TNRC6C RAI1 PRIM2 MARCHF8 ZC3H7B SBF2 UBAP2 ST6GAL1 TET2 AFTPH UBR3 RARS1 CCNY ZMYM4 MAP7 GTF2A1 CYRIB ARHGAP6 TBL1XR1 HIPK2
NOL9 MOGS ELL2 POLK SPAG9 INVS PPP1R8 MGAT5 SYNJ2 MEIS1 IARS1 USP33 FGD6 TMEM273 DEF8 CALCOCO2 GTF3C2 RPS6KB1 PDS5A TUBA1C MIPOL1 RBM28 ACSS2 KCNK1 HARS1
FBXO42 ATXN2 CSNK1G3 MYO3B SAPCD2 SMYD3 GSR ATP6V1H SERTAD2 TRIM24 RFWD3 MARCHF6 PLCB1 GTF2F2 AFF1 GPAT3 PCLAF TALDO1 KDM4B MLXIP PTPN7 NCOA2 KIAA0232 FBXL13 ABI2
MRPL14 TRAP1 PHF14 TJP1 NMU TOP2A ZNF277 TUSC3 CPAP PTPN22 PSMD13 MORC3 PPARA EDEM3 RPL7L1 VPS52 PROC PTP4A2 CMIP THOC2 TM9SF4 ZC3H6 RAB27A WDFY3 MINK1
USP8 GPATCH8 UFD1 POLR2B PRPF8 RNF115 STAT5A AFG2A VEGFA ZC3HAV1 TNFAIP8 OSBPL9 MASTL TMEM41B NLN PDS5B RAB23 CAVIN1 HERC1 RNF4 ECPAS WASF2 TSC22D2 VPS13D GALNT1
ZNF394 SLC7A5 MTG2 SLC6A6 NEK7 SCAP MFHAS1 KMT2C HIP1 KLHL27 SCN9A WASL FUBP3 ATL2 MCAM FAM120A EXOC6 ANO6 STAU2 ELOVL6 RPS6KA3 SQSTM1 ATP6V0E1 KIAA1958 FER
ARHGAP18 TLN1 SRGN NCKAP1 GCLM ZFPM1 CANX AVL9 RPL39 GCLC RPS6KC1 ATP5MC3 CENPC SUZ12 SQLE FTL SORT1 ATF5 ANK3 IL16 DHRS7B NCOA1 DDX39B KIFC3 NT5C3A
TMEM41A DPH6 LRRC8B AGAP1 HDGF ZNF654 RER1 SNX13 YWHAB GNL2 PALB2 RABEP2 MAP2K1 FAM13A WT1 ERBIN UBA6 SEL1L3 SOD2 AP1S2 PRKRIP1 MPG STON2 SMC4 TGFB1
ATP2B1 REV3L PTK2B EIF3D SLC25A37 EHBP1 RPL13A SFXN1 DCP1A DOCK8 CEP152 PPP4R2 KCTD20 PTK2 LIMK2 YWHAE PCSK6 BMP1 TCF20 KIF2C NEBL CLPTM1 CDC73 FLVCR1 ALDH1A2
PDE4D MAN1A1 BTBD1 TAX1BP1 MAP3K20 MICU1 CLOCK TPM4 MAP4 NCALD TSPAN5 WDR70 FBXL20 FOXO3 NUCB1 LRRFIP2 UBE2H IGF2BP2 ADD2 BABAM2 CNST PPP4R1 MUSK GPHN LRIF1
PNKD WWC2 USP34 TRIM16 UPF2 GALNT10 FAM193A RPS4X ARHGAP25 GSE1 MYO1D EZR SFTPA2 PGRMC1 RGS20 FANCL ANAPC5 NPAT SH3GL3 GALK2 SERP1 MGST3 TRAK1 SERPINB9 PRKCB
GDI2 RICTOR EEA1 YEATS2 ZMYND8 SRSF4 MPZ ACVR1 GABRG3 IFITM3 KPNA6 CASK RAD21 TIMELESS UQCRH NFATC2IP RBBP5 BRIP1 ZNF445 ASAP1 ZNF83 FNBP1 ARID1B ARHGAP35 ADGRV1
LYPLA1 TMEM116 TBC1D23 SYAP1 ARTN SLC39A11 NKTR TMC6 RFX7 ENOSF1 RBM39 EVI5 RPS10 RCCD1 CPED1 KIF2A SSBP2 USP49 SOX6 NADK RB1CC1 LRRFIP1 ASPH NUCKS1 SIPA1L1
RPL32 TBC1D22B TPD52L1 ZNF562 PHIP CDR2 ATM WDR44 ELF2 FAF1 DDX17 NETO2 ZBTB35 KLF3 CRKL USP48 SP3 NR2F2 UBAP1 BIRC6 CFLAR CMC4 FARS2 SLC16A1

Down-regulated or lower (498):
AARS1, ABCC1, ABCC5, ABHD2, ABL1, ABL2, ACACA, ACAP2, ACTR3B, ADD1, AFDN, AFMID, AGFG1, AGO3, AGPAT3, AHCYL2, AIG1, AK1, AKAP9, AMBRA1, ANKIB1, ANKRD11, ANKRD12, ANKRD17, ANP32B,
ANTXR2, AOPEP, AP2B1, AP3D1, AP3M1, APRT, ARB2A, ARHGAP11A, ARL15, ASH2L, ASPM, ATAD2B, ATF7IP, ATF7IP2, ATG7, ATP6V1F, ATRN, ATXN10, B4GALT5, BACH2, BAZ1A, BCAS3, BMAL2, BPTF, BUB1,
BZW2, CAB39, CADM2, CALN1, CALR, CALU, CAMK2G, CAPZB, CCAR1, CCT3, CD44, CD46, CDC27, CDCA2, CDCP1, CDK8, CENPF, CEP170, CEP192, CERS6, CHCHD3, CHD4, CHLSN, CHST11, CLIP1,
CMSS1, CNOT1, COA1, COG5, COMMD10, COMT, COPG1, COPS2, CORO2A, CPEB1, CREBBP, CRPPA, CSPP1, CSTPP1, CTBP2, CTDSPL, CTNNB1, CUL1, CUX1, DBN1, DCAF10, DCAF5, DDX46, DDX56, DENND1B,
DEPDC1B, DGCR2, DHX29, DIAPH1, DIP2B, DLG1, DMD, DMGDH, DMTF1, DMXL2, DNA2, DNAJB14, DNAJC1, DNAJC9, DNM2, DPP8, DSCAM, DST, DTNBP1, DYNC1I2, ECHDC1, EEF2, EFR3A, EFTUD2, EIF3I,
EIF4G1, EIF5B, ELOF1, EMP3, ENOX2, EP300, ERGIC1, ESCO1, ESF1, ESRRB, ETF1, EXO1, EZH2, FAM171A1, FAM178B, FAM222B, FANCC, FAR1, FAU, FBH1, FBXW7, FLNA, FOXJ3, FOXK1, FRYL,
FZR1, GAB2, GALM, GALNT15, GAPDH, GART, GATD1, GFM1, GFPT1, GGA2, GGA3, GIGYF2, GNA12, GOLGA4, GOLPH3L, GPC5, GSK3B, H2BC8, HAUS6, HDAC4, HDAC8, HECTD4, HELZ, HIBADH, HNRNPC,
HNRNPD, HNRNPF, HOOK3, HS2ST1, HSP90AA1, HSP90B1, HSPA5, HSPG2, HUWE1, ICE1, IGF1R, IGF2BP1, IGF2BP3, IL10RB, INO80, IPO9, IQCB1, IQGAP1, ITFG1, ITFG2, JAK1, JARID2, JMJD1C, KANSL1, KAT2B,
KAT6A, KAZN, KCTD11, KDM5A, KHDRBS1, KIAA0319L, KIAA0586, KIF20B, KLF6, KMT2A, KMT5B, KRIT1, LARP1, LARP1B, LBR, LDLR, LEPROT, LMBR1, LMNA, LMNB1, LOC112694756, LONP1, LRCH3, LRP12, MACF1,
MACROD1, MAD1L1, MADD, MAML2, MAP1B, MAPK1, MAPK14, MAPKBP1, MBD5, MBOAT7, MED12, MED13, MEIOB, MEIS2, METTL16, MKI67, MLLT10, MON2, MRE11, MROH1, MRPL13, MRPS27, MSI2, MTDH, MYB,
MYO9A, NAA15, NCAPD2, NCBP1, NCK1, NCOR2, NDFIP1, NDUFB9, NDUFV1, NFIA, NFX1, NMT1, NOL4L, NOP56, NOP58, NRDC, NSD1, NSUN4, NUFIP2, NUP107, NUP210, NUP43, NUP54, NUP98, OAZ1,
PABPC1, PACS1, PARD3, PBRM1, PCDH9, PDCD6IP, PDIA6, PDSS1, PEX14, PFN1, PHF20, PHKB, PHLPP2, PHTF2, PHYKPL, PI4KA, PICALM, PIK3CG, PKIB, PKM, PKP4, PLEKHB2, PMEPA1, POLR2L, POM121,
PPIG, PPM1F, PPP1R9B, PPP2R5E, PPP3CC, PPP4R3B, PPP6R2, PRKCSH, PRPF38B, PRRC2B, PSMA5, PSMA7, PSMD2, PSMF1, PTBP2, PTCD3, PTGES2, PUM1, PUM2, QRICH1, RAB28, RAB5A, RAB6A, RABGAP1L, RABL6,
RACK1, RALY, RANBP1, RANBP2, RAP1A, RAP1B, RBBP4, RBBP7, RBL1, RBM15, RBM19, RBM20, RBM6, RCC1L, RELN, RERG, RFC2, RFX3, RHAG, RHOBTB3, RIC1, RIPOR3, RNF169, RNFT2, RPL19,
RPL27A, RPL30, RPL35A, RPL4, RPL5, RPL6, RPLP0, RPRD2, RPS8, RPSA, RSBN1L, RSRC1, RTF2, RUVBL1, SACK1A, SAFB, SASH1, SBNO1, SCAF8, SCAI, SCAND3, SCARB2, SCFD2, SDHAF3, SDHB,
SEC16A, SEC31A, SELENOF, SEPTIN9, SERPINB6, SETX, SF3A3, SFMBT2, SFPQ, SH2B3, SH3GLB1, SKIC3, SLC10A7, SLC19A1, SLC1A5, SLC20A2, SLC22A4, SLC25A1, SLC25A2, SLC31A1, SLC35D4, SLC35E1, SLC39A14, SLC5A3, SLC7A6,
SLC9A7, SLF2, SMARCAD1, SMIM14, SMURF1, SND1, SNTB2, SNX1, SNX10, SNX14, SOS1, SP100, SPAST, SPG11, SPIRE1, SPTLC1, SRGAP2C, SRPK2, SRRM2, SS18L1, SSB, SSBP3, SSH2, SSR1, SSR3,
ST8SIA6, STAMBP, STIM2, STIP1, STK40, STRN3, STX5, STX7, SUN1, SUSD1, TAF15, TAF4B, TAGLN2, TASOR2, TBCE, TBX18, TCP1, TFDP2, TFRC, THSD4, TIAM2, TIMM50, TMBIM6, TMED8, TNPO2,
TNPO3, TNRC18, TNRC6B, TOP1, TPMT, TPX2, TRA2A, TSC22D1, TSLIG1, TUBB, TUBGCP4, TULP4, TXN2, TYW1, UBC, UBE2E1, UBE2Z, UBE3A, UBE4B, UBL4A, UBN2, UFL1, USP32, USP6NL, UVRAG,
VHL, VPS13B, VPS53, WAC, WRN, WWOX, XIAP, XKR3, XPO5, XPR1, YARS1, YES1, ZBTB44, ZDHHC14, ZFAND3, ZNF106, ZNF121, ZNF292, ZNHIT6, ZRANB2, ZRANB3, ZZEF1, ZZZ3
